Gene set: Arglabin
Species: Homo sapiens
Database: Enrichr library LINCS L1000 Chem Pert Consensus Sigs
Set type: genes differentially expressed after treatment with a drug or compound
Resource: https://maayanlab.cloud/sigcom-lincs/#/Download

Up-regulated or higher (248):
ABCB6, SRPX, NOTCH3, PRRC2C, CBR3, PADI2, SLC1A1, KRCC1, CCL21, FABP1, PTDSS1, KRT15, ELN, LXN, TRIM16, SLC67A1, SLC7A5, SERPINC1, TNC, TNFRSF1A, CYP1B1, KMO, ZNF217, SLC20A1, PAH,
SV2C, IL27RA, CCND3, HEATR1, CYP27A1, CYP4F3, AKR1B10, AGPAT5, RARRES1, TXNRD1, HAT1, NKG7, PHLDA1, PRRX1, TM4SF1, AOX1, DKK1, FMO1, CD248, IL17RB, MEF2C, EDNRB, PSMD2, NRCAM, ABHD6,
DNAJB1, SRGN, GZMB, STEAP1, POLR3G, CYBA, PIPOX, GSR, IER5, SYNM, E2F2, NAE1, STEAP3, CYP3A5, VTCN1, XPO7, MAMLD1, CCL20, S100A10, PRKCA, CSK, CRP, C9, TXN, CXCL5,
IL2RG, ABCG2, CACYBP, OSGIN1, ANPEP, ABCC2, CAPN2, PLIN2, LSM5, TDO2, NUTF2, KRT5, SEH1L, CES1, EIF5, RETREG2, NUDT9, C1S, LYRM1, GCLC, PGD, SOD1, S100A11, KYNU, AKR1C1,
PRDX1, AKR1C3, IKBKE, GCLM, HMGCS2, CXCL1, CALML5, IARS2, HPD, CLU, JCHAIN, QPRT, MYLK, CHI3L1, NQO2, SERINC5, PLXNA1, SLC3A2, PSMD11, S100P, GPR171, S100A6, CRISPLD2, MPZL1, CIAPIN1,
MMP9, ALAS1, S100A8, BBOX1, UGT2B28, CISH, SPR, CEACAM7, GSTA1, RRAS2, ABCC3, ALDH3A1, KIF14, CASP2, KCTD9, SORD, BHMT, CP, SDC1, CCL19, ACAA2, UGDH, SCRG1, PDE4B, AKR1C2,
ST6GALNAC2, TDP2, SIRT3, AADAC, PLAUR, ABCB1, IL2RA, ANP32E, AFM, JAG1, DERA, RHBDF2, SPP1, BGN, SOX10, KEAP1, EPHX1, HAS2, CRABP1, PAPSS2, UBR7, TPBG, EXO1, GRWD1, SLIT2,
GATAD2A, PHLDA2, SLC7A11, CYP4F11, CX3CL1, UGT2B4, GATA2, ASPH, SLC47A1, TNFRSF10B, TRAK2, LGALS1, CD96, BHLHE41, DPYS, MYH11, FTH1, SH3BGRL3, GPX2, SLC2A2, SERPINA1, SOX9, NR0B1, TMEM41B, PIP,
INAVA, LGALS4, UCHL1, OLFM4, SQSTM1, ADGRA3, CX3CR1, EIF4G1, CXCL8, MAB21L2, NQO1, EMP3, DOK5, SULT2A1, CXCL2, PIR, WNT5B, CKLF, GGH, TCN1, OLFM1, TM9SF3, MT1M, MYBL1, PTGDS,
DDX10, NFATC3, ADGRG2, CXCL6, LRP4, JMJD6, BHMT2, CEBPB, NAMPT, FERMT1, SLCO1B3, LTF, LRP10, BAG2, SPOCK2, IGFBP1, GLA, TGFB1, ENPP1, EPHB3, TRIB3, HMOX1, GEM

Down-regulated or lower (247):
ABLIM1, ACTA1, ACTC1, ACYP2, ADAMTS1, ADIRF, AGL, AKAP12, AKR7A2, AMOTL2, ANKRD10, ANXA3, ARHGAP29, ARHGAP6, ARL3, ARMCX1, ARPP19, ASCL1, ATF3, ATP5MC2, BAD, BASP1, BEX1, BEX3, BEX4,
BRD4, BST2, BTBD3, CAMK2N1, CCN5, CCNB1IP1, CCNG2, CD163, CD302, CDC42, CDK1, CDKN2A, CFB, CGA, CIAO3, CITED2, CLTB, CNN3, CNR1, COL4A5, COLEC12, CPE, CPM, CRIP2, CS,
CST3, CUTA, CUX1, CYB5A, DAAM1, DAPK1, DCN, DEPP1, DEPTOR, DNAJC12, DNALI1, DPYD, DRC9, ECI1, EFHC1, EFNB2, EMX2, ENO3, ENPP4, EYA1, F13A1, F3, FABP4, FAM13A, FAR2,
FGL2, FHL1, FILIP1L, FSTL1, FXYD3, GALNT7, GATA3, GJA1, GLS, GNAI1, GPATCH8, GPC4, GRAMD2B, GREB1, GRIA2, HEBP1, HILPDA, HLA-C, HLA-F, HOPX, HOXC6, ICA1, IFI27, IFI44, IFI44L,
IFI6, IFIT1, IFITM1, IFITM2, IFITM3, IMPDH2, INSM1, IRF9, ISG15, KRT18, KRT19, KRT7, KRT8, LDOC1, LETMD1, LIMCH1, LOX, LPL, LRRC1, LTA4H, LYN, MAFF, MAGI2, MAOA, MARCKS,
MEOX2, METRN, MFAP5, MGLL, MLF1, MMD, MMP10, MRTFB, MS4A4A, MS4A6A, MX1, MX2, MYL6B, MYLIP, MYO5C, NEDD9, NFKBIA, NKX2-1, NMU, NNT, NPEPPS, NR3C1, NXN, P3H2, P4HTM,
PAN2, PCBP2, PCSK6, PDE4DIP, PDE8B, PDLIM1, PEG10, PEG3, PFDN5, PHACTR2, PI4KA, PLBD1, PLEKHB1, PLS3, PLTP, POLR1D, PPL, PPM1H, PPP1R13B, PRKAR2B, PRKCZ, PRSS8, PSMB8, PTPRM, PTPRN2,
QKI, RAB11FIP2, RAB31, RASA1, REPS2, REV1, RGS16, RIPOR2, RLF, RNASE1, RNASE6, RPS6KA2, RSRP1, S100A14, SALL2, SCEL, SCN3A, SDC2, SEC24A, SELENOP, SEMA3B, SERPINB2, SFRP4, SHROOM2, SIK1,
SLC1A3, SLC25A24, SLC25A4, SLC38A1, SLC38A2, SLN, SMAD1, SMAD7, SORT1, SPAG16, SPINK1, SPON2, SPOP, SSBP2, STX12, TAGLN2, TARBP1, TCEAL1, TCEAL9, TCF4, TCIM, TFDP2, TFF3, THBS1, TIPARP,
TLE4, TM7SF2, TMEM135, TMEM45A, TMSB15A, TNFAIP8, TNNC1, TNNT1, TOX3, TPPP3, TSC22D3, TSPAN12, TSPAN5, TXNDC9, UBL3, VGLL3, VLDLR, VPS51, WASHC4, WFDC2, YBX3, ZSCAN18
